Gene set: tretinoin-6931
Species: Homo sapiens
Database: Harmonizome dataset CMAP Signatures of Differentially Expressed Genes for Small Molecules
Set type: small molecule perturbation
Association: gene-small molecule associations by differential expression of gene following small molecule perturbation
Measurement: gene expression by microarray

Increased expression (97):
ALDH1A3, ANGPT4, AP2A2, AQP3, BCL3, BDKRB2, BTD, BTG2, CACNG1, CBLB, CDH5, CHRNA3, CLMN, CNR2, CSTA, CYP26A1, CYP26B1, CYP4F11, DALRD3, DHRS3, DUSP4, ELF3, EPAS1, EPB41L1, FAM174B,
FAM30A, FIRRM, FZD5, GABBR2, GBP2, GDPD5, GID4, GNG4, GRK2, H4C4, HOXA1, HOXA4, HOXA5, HOXC10, ID1, KAZN, KLF5, KLK6, LMO2, LPAR4, LXN, MAB21L4, MAP2K5, MBNL3, MICAL2,
MID1IP1, MRM1, MYOF, NANS, NAV2, NBEAL2, NEDD4L, PDE4DIP, PFKFB3, PHLDA1, PLA2G10, PLA2G1B, PLPPR2, PRKCD, PRR5, PTGES, PTGS1, RACK1, RAP1GAP, RGS10, RGS16, ROM1, SCAMP1, SCNN1A, SEMA4D,
SIK1, SIX1, SKAP2, SLC22A4, SLC22A5, SLC2A8, SLC35C1, SMAD3, SOX9, ST3GAL1, TGFBI, TGM2, TLE4, TNFAIP2, TRAK1, TRIM2, TSC22D3, UTP25, XYLT1, YLPM1, ZMIZ2, ZNF710

Decreased expression (100):
- ABLIM3 (actin binding LIM protein family member 3)
- AHDC1 (AT-hook DNA binding motif containing 1)
- AKTIP (AKT interacting protein)
- ANKRD36B (ankyrin repeat domain 36B)
- ANKZF1 (ankyrin repeat and zinc finger peptidyl tRNA hydrolase 1)
- APPL2 (adaptor protein, phosphotyrosine interacting with PH domain and leucine zipper 2)
- ARHGAP5 (Rho GTPase activating protein 5)
- ARID5B (AT-rich interaction domain 5B)
- ARL4A (ARF like GTPase 4A)
- B4GALT4 (beta-1,4-galactosyltransferase 4)
- C3orf52 (chromosome 3 open reading frame 52)
- CCNL2 (cyclin L2)
- CD320 (CD320 molecule)
- CEBPA (CCAAT enhancer binding protein alpha)
- CHST12 (carbohydrate sulfotransferase 12)
- CLDN9 (claudin 9)
- CLIC3 (CLIC family member 3)
- CSGALNACT2 (chondroitin sulfate N-acetylgalactosaminyltransferase 2)
- CTSK (cathepsin K)
- DMTF1 (cyclin D binding myb like transcription factor 1)
- EGR3 (early growth response 3)
- EOGT (EGF domain specific O-linked N-acetylglucosamine transferase)
- FAM114A1 (family with sequence similarity 114 member A1)
- FBXL15 (F-box and leucine rich repeat protein 15)
- FBXO46 (F-box protein 46)
- FEM1C (fem-1 homolog C)
- FIP1L1 (factor interacting with PAPOLA and CPSF1)
- FUT1 (fucosyltransferase 1 (H blood group))
- GCHFR (GTP cyclohydrolase I feedback regulator)
- GIT1 (GIT ArfGAP 1)
- GRAMD2B (GRAM domain containing 2B)
- H2AJ (H2A.J histone)
- HPS5 (HPS5 biogenesis of lysosomal organelles complex 2 subunit 2)
- IFNGR2 (interferon gamma receptor 2)
- IGSF3 (immunoglobulin superfamily member 3)
- IRX4 (iroquois homeobox 4)
- ITGA5 (integrin subunit alpha 5)
- KDM5C (lysine demethylase 5C)
- LIN37 (lin-37 DREAM MuvB core complex component)
- MAMLD1 (mastermind like domain containing 1)
- MAP3K3 (mitogen-activated protein kinase kinase kinase 3)
- MAP7D1 (MAP7 domain containing 1)
- MATCAP2 (microtubule associated tyrosine carboxypeptidase 2)
- MBD5 (methyl-CpG binding domain protein 5)
- MINDY3 (MINDY lysine 48 deubiquitinase 3)
- MLLT11 (MLLT11 transcription factor 7 cofactor)
- MMP15 (matrix metallopeptidase 15)
- MORC3 (MORC family CW-type zinc finger 3)
- MOSPD3 (motile sperm domain containing 3)
- MSANTD2 (Myb/SANT DNA binding domain containing 2)
- MTERF1 (mitochondrial transcription termination factor 1)
- MUL1 (mitochondrial E3 ubiquitin protein ligase 1)
- MXD3 (MAX dimerization protein 3)
- NEIL3 (nei like DNA glycosylase 3)
- NPY1R (neuropeptide Y receptor Y1)
- NT5C (5', 3'-nucleotidase, cytosolic)
- PIAS3 (protein inhibitor of activated STAT 3)
- PLEKHM2 (pleckstrin homology and RUN domain containing M2)
- PMM1 (phosphomannomutase 1)
- PNRC1 (proline rich nuclear receptor coactivator 1)
- PPP1R26 (protein phosphatase 1 regulatory subunit 26)
- PRODH (proline dehydrogenase 1)
- PTDSS2 (phosphatidylserine synthase 2)
- QTRT1 (queuine tRNA-ribosyltransferase catalytic subunit 1)
- RAB4B (RAB4B, member RAS oncogene family)
- RAPGEFL1 (Rap guanine nucleotide exchange factor like 1)
- RNF170 (ring finger protein 170)
- SERTAD3 (SERTA domain containing 3)
- SFXN3 (sideroflexin 3)
- SHROOM2 (shroom family member 2)
- SLC2A10 (solute carrier family 2 member 10)
- SLC6A14 (solute carrier family 6 member 14)
- SLC9A1 (solute carrier family 9 member A1)
- SMAD7 (SMAD family member 7)
- SNX16 (sorting nexin 16)
- SOX3 (SRY-box transcription factor 3)
- SSBP2 (single stranded DNA binding protein 2)
- TBL1XR1 (TBL1X/Y related 1)
- TCTN1 (tectonic family member 1)
- TM7SF3 (transmembrane 7 superfamily member 3)
- TNFRSF12A (TNF receptor superfamily member 12A)
- TNNT1 (troponin T1, slow skeletal type)
- TPST2 (tyrosylprotein sulfotransferase 2)
- TRAF5 (TNF receptor associated factor 5)
- TRIM32 (tripartite motif containing 32)
- TRIM45 (tripartite motif containing 45)
- TUBA3D (tubulin alpha 3d)
- UBE2S (ubiquitin conjugating enzyme E2 S)
- UBQLN4 (ubiquilin 4)
- VASH2 (vasohibin 2)
- VAV3 (vav guanine nucleotide exchange factor 3)
- WDR19 (WD repeat domain 19)
- XYLT2 (xylosyltransferase 2)
- ZFP36 (ZFP36 zinc finger CCCH-type)
- ZNF253 (zinc finger protein 253)
- ZNF254 (zinc finger protein 254)
- ZNF268 (zinc finger protein 268)
- ZNF33B (zinc finger protein 33B)
- ZNF468 (zinc finger protein 468)
- ZNF85 (zinc finger protein 85)
